Set: CPC006 HCC515 24H-temsirolimus [ci779]-10.0
Species: Homo sapiens
Database: Enrichr library LINCS L1000 Chem Pert
Set type: genes differentially expressed after treatment with a drug or compound
Resource: https://clue.io/

Up-regulated or higher (15):
CYP1A2, EPS8, TRIM13, CDHR1, ELP4, NPBWR2, MFSD1, CLASP2, ATP6V0C, ATP6V0E1, FRS2, PTK2B, LGI1, PMP22, CD47

Down-regulated or lower (17):
RFC2 CDKN2D HMGCS1 AQP1 AKT1 CLDN7 EED ASS1 PRPF18 BZW1 XBP1 ASPH ADH5 LDAH ASIC2 NKAPD1 KXD1
